Proteins Enriched In HD Patient iPSC-derived Neurons Vs Control iPSC-derived Neurons PMID30768179
Mus musculus, Enrichr library HDSigDB Mouse 2021

Study: PMID:30768179
Set type: gene signatures collected for Huntington's disease research
Resource: https://www.hdinhd.org/

Genes (117):
Ndufb4 Spns1 B3galt6 Mrps11 Mavs Dars2 Ndufv1 Etfa Synj2bp Wls Mid1 Ndufa13 Esyt1 Lta4h Sod2 Decr1 Ctsa Prss12 Cpt2 Etfdh Mthfd2 Sqor Mrpl48 Adpgk Mrpl22
Nnt Nadk2 Cat Pdhb Glb1 Plec Selenon Sucla2 Man1b1 Mrps5 Ctsd Epdr1 Rpl7 Dhrs7b Nucb1 Golm2 Phb2 Apoe Gsto1 Man2b1 Cyb5r1 Ndufa10 Timm44 Col26a1 Arsk
Cln5 Mrps27 Hadhb Myh8 Ckm Ncstn Slc12a9 Fah Cpox Plbd2 Hibch Acsf2 Antxr1 Rps12 Rnf13 Pld3 Timm50 Ephx1 Lamb2 Pla2g15 Mrpl19 Mccc1 Ptcd1 Hsd17b10 Ssbp1
Hadha Magt1 Glrx5 Clcn7 Aass Cybrd1 Slc35f6 Mrpl37 Arsa Rpl27a Acad9 Itgb4 Slc25a12 Hsd17b11 Gls Echs1 Stx8 Armcx3 Nipsnap3b Hibadh Stat1 Pltp Agt Egfr Lpar1
Myom2 Gns Ccdc124 Cyc1 Mrps18b Atp5pb Tspan3 Sdc2 Mrpl11 Svil Dnajc10 Lap3 Acaa2 Clpx Suclg2 Slc25a24 Lrpprc
